Organism: Homo sapiens
Source: Enrichr library LINCS L1000 Chem Pert
Set type: genes differentially expressed after treatment with a drug or compound
Resource: https://clue.io/

Up-regulated or higher (14):
- METTL4 (methyltransferase 4, N6-adenosine)
- AGRN (agrin)
- ALDOB (aldolase, fructose-bisphosphate B)
- MELK (maternal embryonic leucine zipper kinase)
- SMC1A (structural maintenance of chromosomes 1A)
- PTK2B (protein tyrosine kinase 2 beta)
- HSPH1 (heat shock protein family H (Hsp110) member 1)
- NR0B1 (nuclear receptor subfamily 0 group B member 1)
- KCND3 (potassium voltage-gated channel subfamily D member 3)
- ERLIN1 (ER lipid raft associated 1)
- BNC2 (basonuclin zinc finger protein 2)
- RPAP1 (RNA polymerase II associated protein 1)
- BBS4 (Bardet-Biedl syndrome 4)
- CDHR1 (cadherin related family member 1)

Down-regulated or lower (5):
CHD8, AFF1, TMEM106C, ATP2B1, ALDH7A1

Gene list: CPC009 PC3 6H-BRD-K42499654-10.0
